Organism: Mus musculus
Source: Enrichr library RNAseq Automatic GEO Signatures Mouse
Set type: genes differentially expressed between conditions of a GEO RNA-seq study

Up-regulated or higher (250):
Itga4 Anapc4 Synm Ints7 Ccdc149 Gab1 Garnl3 Dzank1 Mrtfb Per3 Lrrc19 1700109H08Rik Zfp46 Cdc14a Abi2 Psg19 Tubgcp2 Tbl1xr1 Pgf Aak1 Nhs Nipal2 Plxna4 Cwc27 Gm16480
Cttnbp2 Myoz1 Txnip Gm21854 Lnpk Gm5987 Ip6k2 Cirbp Art4 Csdc2 Pygo1 Akt3 Eif5a2 Sesn1 Zfp94 Map7 Armcx4 Csn3 Neo1 Rassf8 Trp53inp1 Obi1 Rapgef5 Klf13 C1s2
Dock10 Sp2 Slc13a1 Vwc2 Phldb2 Wee1 Pdgfc Ess2 Pkig Gm14914 Nceh1 Hnrnpa0 Oacyl Fbxo48 Tnik Dnajc8 Gm28308 Hnrnpdl Fmn1 Dis3l2 Gm10643 Ccdc27 Fam204a Csnk1g1 Ms4a2
4921528I07Rik Tmem254 Hsf2bp Chrdl1 A930033H14Rik Sugp1 Gm2026 Mamld1 Strn Neu3 Nrtn Gm14862 Plekhh1 Frmd6 Stk26 Pld1 Rab27b Magi1 Rgs1 Ranbp17 1700073E17Rik Cnga4 Inafm1 Hmgcs2 Hhat
Sesn3 Mroh8 Leprot Klhdc9 Ttyh3 Tspan5 G2e3 Nalcn Btc Arhgef19 Alpk1 Dpf1 Rbm3 Gm14197 Lca5 Pck2 Fchsd2 Tmem229b Vmn1r3 Dclre1b Hykk AF366264 Ppfibp2 Fndc9 Qtman
Tafa2 Trim26 B3galt1 B3gat2 Or6d12 Gm4924 Gm17333 Trio Zc3h6 Lpar4 Adamtsl5 Sspn Tmem212 Tcerg1 Ptpn3 Triqk Tmc6 Zfp174 Atosa Slc25a12 Rsrc1 Rab8b Gm5881 Ctps2 Smarca2
Ppp4r1l-ps Gli3 Rad18 Pcp4 Cacna1c Col19a1 Ttc3 Akap13 Peli1 Mlf1 Zfp354c Haus6 Dpysl2 Rnf150 Macir Mtmr7 Rgs5 Rhobtb1 Cdc50b Zfp169 Dpysl5 Ankrd28 Tenm3 Lmbr1 Ddias
Rbm33 Fgf1 Asb12 B3gnt6 Prdm11 Mthfd1l Mapre2 2610524H06Rik Hoxa7 Gm20521 Nr2f2 Stk35 Numbl B4galnt3 Slc15a1 Hemgn Slc16a14 Gm57858 Clip3 Irak1bp1 Mei4 Susd2 Adamts1 Arrdc3 Ccdc187
Ankrd13d Prelid2 Ldlrad4 Parva Ttc5 Stk17b Mocos Sgo2a Gabbr1 Mios Usp53 Gnl3l Pou3f4 Rgs7bp Mbnl1 Smim1 Nebl Cnih3 Hes7 Ammecr1 Onecut1 Atrip Gm10647 Lifr Tmem218
Clca4c-ps Pla2g4e Tcte2 Ptgs2 Azin2 Lxn Dcbld2 Pip4p2 Ncan Lsm8 Mgp Slc7a5 Chmp4c Nol4 Zfp345 Zfp9 Etv1 Scai Borcs7 Xpr1 Inpp5f Alms1-ps2 Amot Ttll6 Cpt1c

Down-regulated or lower (250):
2010003K11Rik 6430571L13Rik Abcd3 Acaa1b Acaa2 Acad11 Acadl Acadm Acads Acadvl Acat1 Ccr10 Ackr3 Aco2 Acsf2 Acsl5 Acsm3 Adgrl4 Adhfe1 Adig Adissp Adrb1 Afg1l Aifm1 Ak2
Akap1 Akr1c13 Alas1 Aldh1a7 Anxa8 Apoc1 Apoo Aqp7 Asf1b Aspg Atp5f1b Atp5mf Atp5pb Bahcc1 Bbof1 Btnl9 Ca13 Ccno Cd274 Cd300lg Cdkn2c Cecr2 Cenpv Chchd10 Chchd3
Cidea Cish Clec1b Cluh Cntnap1 Coq6 Coq9 Cox5a Cox5b Cox6b1 Cox6c Cox7a1 Cox7b Cox8b Coxfa4 Cpt1b Cpt2 Crat Crls1 Cs Csad Cyc1 Cyyr1 Dbi Decr1
Dgat1 Dhrs9 Dll4 Dlst Dnajc15 Dpyd Dusp4 Ech1 Echs1 Eci1 Efna1 Efnb1 Egfl7 Etfa Etfb Etfdh Fabp4 Fasn Fastkd1 Fh1 Flacc1 Flt1 Fndc5 Foxred1 Fuom
Gk Gm10053 Cycs Gm10241 Gngt2 Gnpat Got1l1 Gp5 Gp9 Gpd1 Gpd2 Gpx3 Grk3 Gys2 Gzma Hadh Hadha Hadhb Hibadh Hibch Hsdl2 Hspa9 Hspd1 Hspe1 Idh1 Idh3a
Idh3b Idh3g Ifi27 Il15ra Immp2l Immt Inca1 Itpr2 Jak3 Kcnk3 Kctd15 Kdr Kng2 Dld Letmd1 Lhx8 Lpar6 Magix Ebf3 Mccc2 Mlxipl Mmd Mme Mpc2 Mrps2
Mrps35 mt-Co3 Mtres1 Mtrnr2l7 Myl1 Myo10 Naa20 Ndufa1 Ndufa10 Ndufab1 Ndufaf4 Ndufb3 Ndufb5 Ndufb8 Ndufs1 Ndufs2 Ndufs3 Ndufs4 Ndufv2 Nos2 Nrarp Ormdl3 Otop1 Otor Pafah2
Paqr9 Pcca Pde4d Pdha1 Pdhb Pdrg1 Phyh Pim1 Plbd1 Plin2 Plin5 Pm20d1 Pmpcb Ppa1 Ppargc1b Ppbp Ppcs Ppp1r3d Ppp2r5a Prdx3 Prkar2b Proca1 Prrx2 Prss12 Ptger1
Ptgr2 Rad54b Rassf6 Reep6 S100a1 S1pr5 Sack1g Cd36 Scx Sdha Sdhb Sdhd Sec14l4 Sephs2 Shmt1 Slc16a1 Slc1a1 Slc25a22 Slc27a2 Slc36a2 Slc4a4 Slco1a1 Acat2 Sod2 Sucla2
Suclg1 Tbc1d2 Tbx5 Tex54 Tinag Tjp3 Tlcd1 Tmem79 Tomm5 Traf4 Trap1 Trarg1 Treml2 Tspan12 Tuba8 Tufm Ucp1 Ucp3 Uqcrb Uqcrc1 Uqcrc2 Uqcrfs1 Uqcrh Vegfa

Set: Celecoxib Rofecoxib Gavage Aorta GSE97066 1
Study: GSE97066
